Compound: zidovudine
Species: Homo sapiens
Database: DSigDB
Evidence: expression signature from Connectivity Map microarrays

Down in MCF7 cells (1):
- RAD23B (RAD23 nucleotide excision repair protein B)

Down in PC3 cells (26):
ABO, ARHGDIA, AZGP1, BCL2L1, CEACAM7, DMP1, EPB41L1, GZMH, MAGI2, PCDHGA3, PHF2, PHLDA1, POLH, PSRC1, PTGER3, RBPMS, SIX3, SLC11A1, SMARCE1P2, SPANXB1, TAF15, TFAP2A, TNP2, UTP14A, ZC3H7B,
ZPR1P1

Up in PC3 cells (55):
ANKRD12, ARG2, ATP6V0E1, C8orf44-SGK3, CREBZF, DHRS7, DHX29, DNAJB9, DPYSL3, EDEM3, EEF1D, EEF1E1, EIF5B, EML4, ENO1, ENTPD7, ERAP1, EZR, FGFR2, GRSF1, GUK1, HDGFL3, HMOX1, HSP90B1, IK,
LIMD1, MCL1, MCM9, MEX3D, NCKAP1, NUCKS1, PGK1, PIP5K1A, PMCH, PPP3R1, PRRC2C, RAB2A, RHEB, RPAIN, RPL14, SAP30, SETX, SGK3, SLC11A2, SLC7A11, SNRPE, TCF3, TFG, TMCO6, TWF1,
TXN, UTP18, VDAC3, WSB1, YY1
